C16orf86
Homo sapiens, CM4AI KOLF21J CRISPRi Gene Perturbation Atlas, Harmonizome

Up-regulated genes (229):
WFDC8, HPX, RUNX3, RNASE6, FBXL17, MLN, PPFIA1, ARAF, CIMAP1D, CLDN34, TEX53, SGSH, C19orf81, MYL4, ROBO1, CXCL13, ZNF559, ETV7, TENT5B, CIMIP4, MAP1LC3C, VTN, ARMC8, LGALS4, CD19,
ELOA2, CTH, AQP1, B4GALNT2, UBR5, MORN5, GPHA2, C6, ANTXR1, ZNF648, DAND5, BOD1L2, NUGGC, CATSPERZ, PCSK6, PRDM5, MTTP, XCR1, MAB21L1, UBE2H, BPIFC, CCNI2, HHIPL2, TYW1B, ZNF71,
ADAMTS6, MOS, MEFV, PRSS38, C8orf48, PLA2G1B, PTGER4, COL19A1, CCDC184, BRDT, SPP2, LOC124901449, TMPRSS3, PDE4D, GDPD3, ITK, CHRNA10, VWF, CBLN3, TAS1R1, CLEC19A, MB, KLHL41, CD6, PGM5,
GGTA1, TRPC5OS, LRRC24, STARD6, AJM1, IL33, ASB10, GABPA, MCCD1, GINS1, TBX10, GBP4, PHEX, MCTP1, DQX1, TEX26, BCAS1, MICAL3, PDE6A, PLPP4, DNAJB13, CNGB3, SPMAP2L, CD160, DBNL,
CCDC42, PRB3, JAML, ANKRD24, ABI3, HSPB6, ATP9B, NYX, NRF1, OVCH1, BANF2, VGLL3, IL17RA, RS1, IGDCC3, NOXRED1, TEKT1, CFAP45, DBH, SMLR1, SERPINA10, ADGRE3, ARMCX5-GPRASP2, C2CD4A, C2orf80,
DNAH10, AGT, SYCP1, FAM209A, TBC1D21, PPP1R3A, FRMD1, PCNX2, GPR179, PLCB3, LINGO3, HS2ST1, GDAP1, MPIG6B, FAM181B, LMO2, OR56A4, LILRB3, DUSP29, DGCR8, CHRNA6, HSPA1L, CD28, KCNU1, TFAP2A,
ROBO4, MTMR6, CFAP107, IL31RA, SLC46A3, IFIT2, F2, KLK3, TSEN54, GPRC5C, FOXD1, PSD4, UTS2R, TMEM179, MNX1, OR6J1, C1QTNF9B, TBC1D8, PRUNE1, EGFLAM, NPY2R, OR1R1, SLC10A5, CD27, ASTL,
BCLAF3, ZNF622, CCDC33, EBF2, LRRIQ4, MAMDC4, VSIG10L2, ANGPTL4, SOX14, ANKRD53, GATA3, AKAIN1, UIMC1, TAS2R60, IHO1, NUTM1, NANOS2, VCAM1, GPR83, LRRC10B, CDH26, PLG, CD200R1, CCDC190, UTS2B,
MYH8, GIP, SLC23A3, NRBP1, GPD1, ARSF, CYP4X1, RTL4, RBBP8NL, KAT7, ANGPTL1, CEMP1, ZNF382, AIPL1, MANBAL, HTR4, FABP9, NTN1, OLIG3, DLL4, TMDD1, BAP1, APBB1IP, LRRC61, NOP9,
ARMH2, OR10A3, ADAP2, AGXT2
